Organism: Homo sapiens
Source: CM4AI KOLF21J CRISPRi Gene Perturbation Atlas, Harmonizome

Up-regulated genes (215):
RPL30, MAG, EBPL, CYSRT1, TIGD3, ERGIC3, TEX13C, PLEKHF2, CSTA, RACK1, ZNF835, RIIAD1, TMSB4X, EXOC3L1, DIS3L, VGLL3, EPHB1, CCDC146, ZNF582, TUBA1A, FPR1, KCNV1, KCNK4, GGN, AFAP1L1,
SEC61G, ITGA10, H3-3B, MS4A7, METTL3, MNT, RPL17, MUC6, PKD2L1, IP6K3, LOC107986837, TEX36, ANKMY1, SLAMF6, GALR1, CELA2B, RPL3, OSTN, RPS5, GJB1, BEST3, SPPL3, KRT3, EMP1, FAM131C,
SPATA46, CXCR6, RASAL3, PTGFR, RPLP0, KCNK9, GRB14, RPS23, MEIOB, POU3F3, ANTXR2, SDS, GPR85, TNR, SPINK4, LAMP3, ANKH, BPIFC, VXN, RPS18, RPS3, DNMT3L, PIEZO2, TMEM225B, TMCO2,
RPL8, MICAL1, TMEM86B, WFDC11, FRK, MOV10L1, PRR3, NOTCH2NLR, MGAM, OR6J1, CHI3L2, SCGN, AIMP1, SOX14, MIOX, ANAPC11, SLC32A1, HES5, RPS25, FAIM, EYA4, CCDC121, ADRB2, SLC35G5, PF4V1,
RPL32, GARIN1B, SMIM35, CBLN3, APOB, EDN3, B3GALT2, ALG10B, RPL24, MTFMT, ADH1C, CEBPE, ZFP14, SLC22A11, SIGLEC11, MFSD12, FKBP1B, RANBP9, TMEM176A, GRAP2, SPATA22, RSPH4A, NTSR2, GSDMA, ZKSCAN2,
OR7C1, RNF145, TGM3, CXCR4, ZNF236, CCL27, COL20A1, CSTL1, SLC5A7, TG, TREM1, NCR3, GEM, GNAT3, ARAP1, APOC4, MAF, TNFRSF6B, NTN5, PCDHB12, CH25H, HOXC13, RBM25, DKK4, KHDC1L,
CIMAP1B, RPLP1, SPACA7, AHSG, LIPH, CTXN2, PLEK2, SLC36A3, RPS12, PRKCE, DNAJC27, SOAT2, PNOC, AWAT1, AAAS, TDRD10, IL18R1, PADI1, BMAL2, UGP2, CCDC107, ZNF541, PODN, UBA7, MUSK,
ASGR2, NDUFA13, CGNL1, CCDC27, RPS19, KCNA5, MPP4, DYNC1H1, CCDC166, G6PC1, NAPSA, LILRB3, OR2I1, GPX4, BEND2, ANXA1, EPX, BLK, CASQ1, MEIKIN, ADRA2A, INSM1, KLHL24, IMPG1, KNG1,
OVGP1, FSCN3, ANKS4B, GPR37L1, ZNF233, SPMIP1, GH1, HS3ST6, NAXE, KHDC3L, GPAT2, BLOC1S2, TACR2, GZMM, ANGPTL6

Silenced gene: ISCA2
